Organism: Rattus norvegicus
Source: Enrichr library TG GATES 2020
Set type: genes differentially expressed in rat or human cells and tissues after a compound
Resource: https://toxico.nibiohn.go.jp/english/

Genes (417):
Abca8a, Abcg5, Abcg8, Abhd2, Acat2, Dap, Acot12, Acss2, Actg1, Adam10, Adamts1, Add3, Adipor2, Adrb3, Afp, Agl, Agtr1a, Ahcyl1, Akap9, Akr7a3, Aldh1b1, Aldh1l1, Aldh5a1, ALDR5, Ankrd63,
Anpep, App, Aqp9, Arf1, Arf3, Arhgef28, Arl8b, Arnt, Arpc2, Arsb, Atf2, Atf6, Atl3, Atp2b2, Atp9a, Barhl2, Bbox1, Bdh1, Bub1, C14h5orf52, C1h19orf47, C1qtnf4, C1rl, C1S1, C2cd2,
C5h1orf210, Ca14, Ca3, Cadps2, Camk1g, Camkmt, Cap1, Casp3, Casq1, Cavin2, Cbfa2t3, Ccdc80, Ccl7, Ccna2, Ccnb1, Ccnb2, Cd163, Cd247, Cdc16, Cdc20, Cdca3, Cdh2, Cdk14, Cdkn3, Cela1,
Ces1c, Cgn, Chek1, Clcn5, Cldn10, Clic4, Cntn3, Col14a1, Col1a1, Col1a2, Col3a1, Col4a1, Col5a2, Corin, Cpa3, Cpap, Cpne8, Crot, Crtc1, Crygd, Csnk1a1, Csnk1g3, Csnk2a1, Csrp1, Cstpp1,
Cxcl13, Cyp20a1, Cyp2a1, Cyp3a23-3a1, Cyp3a9, Cyp4a1, Cyp51, Cyp8b1, Daam1, Ddx6, Dhcr7, Dpysl2, Dsg2, Dspp, Ecpas, Ect2, Egln1, Eif2b5, Eif4g2, Elapor1, Eml4, Epcam, Eps15, Erap1, Erg28,
Ermp1, Esyt2, Ezr, Fa2h, Fads1, Fads3, Fam171a1, Fbn1, Fbxo46, Fcrla, Fdft1, Fermt2, Fgfr2, Fgl2, Fhl2, Flii, Fmo1, Focad, Fubp1, Fyttd1, Fzr1, Galnt1, Gatb, Gatm, Gbp7,
Gdf15, Gjd3, Gldc, Gls2, GM10698, Gnb1, Gprc5c, Gpt2, Grm8, Gstm7, Gucy1a1, Gulo, Hectd1, Hes6, Hivep1, Hmgcr, Hmgcs1, Hmmr, Hsd17b7, Hsp90ab1-ps23, Hspa4l, Id2, Idi1, Ier3, Ifitm3,
Igfals, Igfbp3, Igfl3, Il18, Il1r1, Il33, Inhbc, Inmt, Ipo11, Itga6, Itgb2, Jam2, Jund, Kcna2, Elk3, Kcnj4, Kcnv2, Kmt2e, Krt6c, Krt79, Cdk1, Lgals2, Lgals3bp, Lgsn, Lifr,
Lin7a, Lmnb1, Lmtk2, LOC100910545, LOC102546992, LOC102549016, LOC102550246, LOC102554630, LOC134484068, LOC257642, LOC501038, LOC684841, Loxl2, Lrp1, Lrp11, Lrp3, Lrrc59, Lrrc8d, Lss, Ly6al, Man1a1, Map4k4, Mapk1, Mars1, Marveld1,
Mbnl2, Mcm6, Mcpt1, Mfsd11, Mical2, Mki67, Mllt10, Mme, Mmut, Mpeg1, Mrap2, Mrpl37, Mrps2, Msmo1, Msn, Mthfs, Mylip, Myo1b, Nedd4l, Nfe2, Nfib, Nipbl, Nol4, Nr1i2, Nusap1,
Odc1, Orm1, Osbpl3, Osbpl5, Pabpn1, Pank3, Papss2, Paqr7, Paqr9, Pctp, Pdgfrb, Pdlim5, Pf4, Pheta1, Phtf1, Plaat3, Plau, Plbd1, Plin2, Pls3, Plxnb1, Pmepa1, Pnpla8, Pou2f2, Pou3f1,
Ppif, Ppp1r21, Ppp3r1, Prc1, Prkacb, Prkag2, Prss22, Psmb8, Psmb9, Ptgfrn, Ptprd, Ptprf, Ptprr, Ptprs, Rab27b, Rab32, Racgap1, Raph1, Rasgrf1, Rbl1, Rbp7, Rcn1, Rdh11, Rdx, Reln,
Retsat, Rgs2, Rgs3, Rimbp2, Rit2, Rmdn2, Rnf141, Rnf4, Rpia, Rreb1, Rtn4, Rusc2, S100g, Sardh, Scn1b, Sdc1, Sec14l2, Sema6d, Serpine2, Serpinh1, Sgf29, Sh3kbp1, Shank1, Sik2, Slc12a7,
Slc13a4, Slc17a4, Slc1a3, Slc22a19, Slc24a4, Slc25a15, Slc26a8, Slc30a10, Slc31a1, Slc35a3, Slc44a1, Slc5a1, Slc6a13, Slc6a6, Slc6a9, Slc8a1, Slco1a6, Slfn3, Smc4, Smim1, Smim15, Smurf2, Sorbs3, Sord, Sox4,
Spag9, Spc24, Spink1, Sqle, Srd5a1, Ssr1, Stab2, Stat5b, Steap3, Steap4, Stk10, Stk36, Stk4, Stra6l, Stx2, Sult2a6, Synpo, Syt7, Tagln2, Tas2r121, Tbc1d23, Tcf12, Tent5a, Tgfbi, Thbd,
Timm21, Timp2, Tk1, Tm9sf3, Tmed7, Tmem107, Tmem108, Tmem252, Tmem50b, Tnfsf13, Tnrc6b, Tor1aip2, Tor3a, Tpd52, Tpr, Trpm8, Trpv1, Tspyl4, Ttc9c, Tuba4a, Tubb4b, Tubb5, Tubb6, Ube2ql1, Ube4a,
Ugt2b1, Usp1, Usp12, Usp24, Usp48, Vcl, Vps41, Vwa3a, Wipf1, Xiap, Yipf3, Zbtb18, Zcchc24, Zfp385c, Zfp697, Zfp958l1, Zswim6

Gene set: 7d MTS
